LJP009 HEPG2 24H-serdemetan-10
Homo sapiens, Enrichr library LINCS L1000 Chem Pert

Set type: genes differentially expressed after treatment with a drug or compound
Resource: https://clue.io/

Up-regulated or higher (103):
- OAS1 (2'-5'-oligoadenylate synthetase 1)
- CEACAM5 (CEA cell adhesion molecule 5)
- LAMC2 (laminin subunit gamma 2)
- PSAT1 (phosphoserine aminotransferase 1)
- CXCL13 (C-X-C motif chemokine ligand 13)
- SCD (stearoyl-CoA desaturase)
- HACD1 (3-hydroxyacyl-CoA dehydratase 1)
- SLC44A4 (solute carrier family 44 member 4)
- NOS3 (nitric oxide synthase 3)
- BHLHE40 (basic helix-loop-helix family member e40)
- GSN (gelsolin)
- DDIT4 (DNA damage inducible transcript 4)
- DES (desmin)
- SLC30A1 (solute carrier family 30 member 1)
- GPX2 (glutathione peroxidase 2)
- MICALL1 (MICAL like 1)
- KCNMA1 (potassium calcium-activated channel subfamily M alpha 1)
- HMGCR (3-hydroxy-3-methylglutaryl-CoA reductase)
- FADS2 (fatty acid desaturase 2)
- STOM (stomatin)
- CEACAM1 (CEA cell adhesion molecule 1)
- FDPS (farnesyl diphosphate synthase)
- DDB2 (damage specific DNA binding protein 2)
- TWF2 (twinfilin actin binding protein 2)
- LDLR (low density lipoprotein receptor)
- HMGCS1 (3-hydroxy-3-methylglutaryl-CoA synthase 1)
- DST (dystonin)
- RBCK1 (RANBP2-type and C3HC4-type zinc finger containing 1)
- CDKN1C (cyclin dependent kinase inhibitor 1C)
- CLGN (calmegin)
- LAPTM4B (lysosomal protein transmembrane 4 beta)
- LRP10 (LDL receptor related protein 10)
- RELB (RELB proto-oncogene, NF-kB subunit)
- CYP51A1 (cytochrome P450 family 51 subfamily A member 1)
- PYGB (glycogen phosphorylase B)
- ATP10B (ATPase phospholipid transporting 10B (putative))
- ELOVL6 (ELOVL fatty acid elongase 6)
- IDI1 (isopentenyl-diphosphate delta isomerase 1)
- FDFT1 (farnesyl-diphosphate farnesyltransferase 1)
- MAP1B (microtubule associated protein 1B)
- CDKN1A (cyclin dependent kinase inhibitor 1A)
- FASN (fatty acid synthase)
- CST3 (cystatin C)
- ACAT2 (acetyl-CoA acetyltransferase 2)
- TM7SF2 (transmembrane 7 superfamily member 2)
- SRC (SRC proto-oncogene, non-receptor tyrosine kinase)
- MX2 (MX dynamin like GTPase 2)
- LGALS3BP (galectin 3 binding protein)
- AMIGO2 (adhesion molecule with Ig like domain 2)
- ENO2 (enolase 2)
- EIF1AY (eukaryotic translation initiation factor 1A Y-linked)
- MVP (major vault protein)
- EBP (EBP cholestenol delta-isomerase)
- DBN1 (drebrin 1)
- TNS3 (tensin 3)
- CDH17 (cadherin 17)
- PLCB4 (phospholipase C beta 4)
- RAP1GAP (RAP1 GTPase activating protein)
- MYH11 (myosin heavy chain 11)
- TGM2 (transglutaminase 2)
- DHCR7 (7-dehydrocholesterol reductase)
- FADS1 (fatty acid desaturase 1)
- RPS27L (ribosomal protein S27 like)
- BDH1 (3-hydroxybutyrate dehydrogenase 1)
- NPC1 (NPC intracellular cholesterol transporter 1)
- KDM5D (lysine demethylase 5D)
- ACLY (ATP citrate lyase)
- TMEM97 (transmembrane protein 97)
- MSMO1 (methylsterol monooxygenase 1)
- TUBA1A (tubulin alpha 1a)
- LSS (lanosterol synthase)
- INPP1 (inositol polyphosphate-1-phosphatase)
- TRAF5 (TNF receptor associated factor 5)
- CEACAM6 (CEA cell adhesion molecule 6)
- CFTR (CF transmembrane conductance regulator)
- TNFSF10 (TNF superfamily member 10)
- CCDC92 (coiled-coil domain containing 92)
- CYFIP2 (cytoplasmic FMR1 interacting protein 2)
- NSDHL (NAD(P) dependent 3-beta-hydroxysteroid dehydrogenase NSDHL)
- GREM1 (gremlin 1, DAN family BMP antagonist)
- FABP1 (fatty acid binding protein 1)
- SREBF2 (sterol regulatory element binding transcription factor 2)
- DDX3Y (DEAD-box helicase 3 Y-linked)
- CFB (complement factor B)
- VAT1 (vesicle amine transport 1)
- ALDOC (aldolase, fructose-bisphosphate C)
- SMTN (smoothelin)
- PSAP (prosaposin)
- SQSTM1 (sequestosome 1)
- LTBP3 (latent transforming growth factor beta binding protein 3)
- SC5D (sterol-C5-desaturase)
- BST2 (bone marrow stromal cell antigen 2)
- ERG28 (ergosterol biosynthesis 28 homolog)
- QPRT (quinolinate phosphoribosyltransferase)
- LIPA (lipase A, lysosomal acid type)
- DHCR24 (24-dehydrocholesterol reductase)
- LY75 (lymphocyte antigen 75)
- ABCC3 (ATP binding cassette subfamily C member 3)
- TNFRSF10B (TNF receptor superfamily member 10b)
- PCCA (propionyl-CoA carboxylase subunit alpha)
- SQLE (squalene epoxidase)
- KRT20 (keratin 20)
- GLS (glutaminase)

Down-regulated or lower (58):
- LRRC17 (leucine rich repeat containing 17)
- POSTN (periostin)
- SMYD2 (SET and MYND domain containing 2)
- PBK (PDZ binding kinase)
- IGFBP7 (insulin like growth factor binding protein 7)
- S100A8 (S100 calcium binding protein A8)
- HELLS (helicase, lymphoid specific)
- IL1R2 (interleukin 1 receptor type 2)
- CCNA2 (cyclin A2)
- CA2 (carbonic anhydrase 2)
- KPNA2 (karyopherin subunit alpha 2)
- EIF5A (eukaryotic translation initiation factor 5A)
- COL1A2 (collagen type I alpha 2 chain)
- XIST (X inactive specific transcript)
- GALNT3 (polypeptide N-acetylgalactosaminyltransferase 3)
- NCAPG2 (non-SMC condensin II complex subunit G2)
- RUVBL2 (RuvB like AAA ATPase 2)
- CFI (complement factor I)
- RGCC (regulator of cell cycle)
- SPARCL1 (SPARC like 1)
- CLEC11A (C-type lectin domain containing 11A)
- POLE2 (DNA polymerase epsilon 2, accessory subunit)
- KIF20A (kinesin family member 20A)
- OIP5 (Opa interacting protein 5)
- PDE4B (phosphodiesterase 4B)
- PTN (pleiotrophin)
- CMAHP (cytidine monophospho-N-acetylneuraminic acid hydroxylase, pseudogene)
- FOLR1 (folate receptor alpha)
- TMEM176B (transmembrane protein 176B)
- YWHAE (tyrosine 3-monooxygenase/tryptophan 5-monooxygenase activation protein epsilon)
- TRIP13 (thyroid hormone receptor interactor 13)
- ENC1 (ectodermal-neural cortex 1)
- PDGFRA (platelet derived growth factor receptor alpha)
- MAD2L1 (mitotic arrest deficient 2 like 1)
- KCNJ15 (potassium inwardly rectifying channel subfamily J member 15)
- IL1R1 (interleukin 1 receptor type 1)
- GJA1 (gap junction protein alpha 1)
- KRT19 (keratin 19)
- TACSTD2 (tumor associated calcium signal transducer 2)
- TMPO (thymopoietin)
- POLG2 (DNA polymerase gamma 2, accessory subunit)
- CDC20 (cell division cycle 20)
- TAGLN (transgelin)
- MSH6 (mutS homolog 6)
- ANXA1 (annexin A1)
- MCM3 (minichromosome maintenance complex component 3)
- DSP (desmoplakin)
- COL3A1 (collagen type III alpha 1 chain)
- ARHGDIB (Rho GDP dissociation inhibitor beta)
- CALM3 (calmodulin 3)
- TENT5A (terminal nucleotidyltransferase 5A)
- EFEMP1 (EGF-like fibulin extracellular matrix protein 1)
- PLK1 (polo like kinase 1)
- ADM (adrenomedullin)
- HBB (hemoglobin subunit beta)
- ID3 (inhibitor of DNA binding 3)
- EREG (epiregulin)
- VCAN (versican)
